Organism: Mus musculus
Source: Enrichr library HDSigDB Mouse 2021
Set type: gene signatures collected for Huntington's disease research
Resource: https://www.hdinhd.org/

Genes (845):
Abhd5, Abtb2, Acot10, Acta1, Acta2, Actc1, Actg2, Actn3, Actn4, Actr1b, Adam19, Adamts1, Adamts15, Adamts5, Adcy1, Adgra2, Adgrb3, Adgrg6, Adk, Adrb2, Adrb3, Afap1l2, Aff1, Aff2, Agpat2,
Ahdc1, Ahnak, Ahnak2, Ahr, Ajuba, Akap12, Alcam, Aldh1a7, Aldoa, Alox15, Amot, Amotl2, Angpt1, Ank2, Ano4, Anxa1, Anxa11, Anxa2, Anxa3, Anxa4, Anxa5, Anxa6, Anxa7, Ap1m2, Ap1s3,
Apela, Aplnr, Apod, Apoe, Arap2, Arap3, Arc, Arfgap3, Arhgap24, Arhgap28, Arhgap29, Arhgap8, Arhgef16, Arid3b, Arl4c, Arl8a, Arpc5, Arrdc3, Arsk, Asb12, Ass1, Atf3, Atp10a, Atp10d, Atxn1,
B3gnt7, Bambi, Bcam, Bcar1, Bcl2, Bdnf, Bet1l, Bex3, Bmerb1, Bmp2k, Bmp4, Bmp6, Bmp7, Bmpr1a, Borcs6, Brix1, Bscl2, Btg2, Btg3, Btla, C1qtnf12, Cables1, Cabp7, Cacna2d1, Calb2,
Calca, Calcoco1, Calcr, Cald1, Calml4, Capsl, Card10, Cass4, Cav1, Cavin1, Cbln1, Cbr3, Ccdc85a, Ccdc93, Ccn1, Ccn4, Ccnb1ip1, Cd151, Cd9, Cd99, Cdadc1, Cdc42ep1, Cdc50b, Cdh1, Cdh13,
Cdk17, Cdk18, Cdk6, Cdkl2, Cdkn1a, Cdkn1c, Cdkn2b, Cdon, Cebpd, Cemip2, Cend1, Cep170b, Cflar, Cgnl1, Chchd10, Chd2, Chrdl1, Chrnb1, Cited4, Ckb, Cldn3, Cldn4, Cldn6, Cldn7, Clu,
Cnn1, Cnn2, Cobl, Col11a1, Col12a1, Col18a1, Col5a1, Col8a1, Colec12, Cp, Cpeb2, Crb3, Creb3l2, Crip1, Cripto, Cryab, Csf1, Csrnp1, Csrp1, Cst3, Ctnnd1, Cul4b, Cxcl12, Cyb5r1, Cyfip2,
Cyp26a1, Cyria, Dab2, Dach2, Dancr, Ddah1, Ddx3y, Dennd2c, Depdc5, Deptor, Dgka, Dhcr24, Dmtn, Dnajb4, Dnmt3b, Dnmt3l, Dock5, Dppa2, Dppa4, Dse, Dsg2, Dsp, Dst, Dstn, Dtna,
Dtx1, Dusp10, Dusp5, Dusp6, Dusp9, Ecscr, Edn1, Eef1d, Efna3, Egfr, Egln3, Egr2, Egr3, Ehd4, Ell2, Eno4, Enpp2, Enpp3, Epcam, Epha2, Epha4, Eppk1, Eps8, Eras, Erbb3,
Errfi1, Esrp1, Esrrb, Esyt1, Ets1, Eva1b, Exoc3l4, Exoc6b, Ezr, F11r, F2rl1, F3, Fabp3, Fam184b, Fam43a, Fblim1, Fbxl7, Fbxo15, Fbxo2, Fcgbpl1, Fermt3, Fezf1, Fezf2, Fgf4, Fgf5,
Fgfbp1, Fhdc1, Fhl2, Filip1l, Fkbp7, Flna, Flnb, Flnc, Flt1, Fn1, Folr1, Fos, Fosl2, Foxa2, Foxc1, Foxd4, Foxg1, Foxh1, Foxo1, Frat2, Frrs1l, Fry, Frzb, Fst, Fzd5,
Fzd7, Fzd8, Gadd45a, Gadd45b, Galnt3, Galr2, Gas2l3, Gask1b, Gata3, Gbp2b, Gbx2, Gdf10, Gdf3, Ggcx, Gjb4, Gjb5, Gli1, Glipr2, Gm773, Gnas, Gnb4, Gng2, Gng3, Gpc3, Gpc4,
Gprc5c, Grb10, Grhl2, Grhl3, Gsn, Gstm2, Gstm7, Gstt2, Gtsf1l, H2ax, Habp4, Hacd1, Hbegf, Hck, Heph, Herc3, Hes1, Hhip, Hivep2, Hopx, Hoxa1, Hs6st1, Hsd17b11, Hspb1, Hspb2,
Hspb8, Hspg2, Hunk, Hypk, Icam1, Id2, Id4, Ier3, Ifitm1, Ifitm2, Igdcc4, Igfbp2, Igfbp3, Igfbp5, Il17d, Il3ra, Ilk, Inf2, Ino80e, Insl6, Iqgap1, Iqsec2, Irak2, Irf2bp2, Irf6,
Irs1, Itga3, Itga8, Itgb5, Jak2, Jazf1, Jcad, Jph4, Jun, Junb, Jup, Kbtbd3, Kcna1, Kcnd1, Kcnf1, Kcnj3, Kcnk6, Kcnk9, Kcnma1, Kdf1, Kif26b, Kifc2, Kirrel3, Klc3, Klf2,
Klf5, Klf6, Klf7, Klf9, Klhl21, Klhl29, Krt18, Krt19, Krt7, Krt8, Kynu, L1td1, L3mbtl3, Lad1, Lama1, Lama5, Lamb1, Lamc1, Lamc2, Laptm5, Larp1b, Lasp1, Lats2, Lbh, Ldha,
Ldhb, Lefty1, Lgals1, Lgals3, Lhx2, Lifr, Lin28a, Llgl2, Lmo4, Lmo7, Loxl2, Lpar4, Lpar6, Lpin1, Lpp, Lrig3, Lrp2, Lrrc3, Lrrfip1, Lrrk2, Lrrn4, Ltb, Lxn, Lypd6, Lypd6b,
Maf, Maff, Magea9, Magec2, Magi2, Malat1, Map6, Mapk10, Mapk4, Mapkapk3, Marveld2, Masp1, Mast4, Matn2, Mb21d2, Mbd2, Mbnl2, Mcc, Mctp2, Me1, Me3, Meis2, Metrnl, Mfap3l, Mfsd2b,
Mid1ip1, Mir17hg, Mir22hg, Mirlet7d, Mkrn1, Mme, Morc1, Mpzl2, Mta3, Mthfs, Mtm1, Mtmr11, Mttp, Mtus1, Myadm, Myh7, Myh9, Myl12b, Myl3, Myl4, Myl6, Myl9, Mymx, Myo10, Myo1c,
Myof, Naa12, Nabp1, Nanog, Nav2, Ncam1, Nceh1, Ndrg1, Ndufb1, Neat1, Nectin2, Nek7, Net1, Nfe2l2, Nfia, Nfib, Nfkbia, Nfkbid, Nfkbiz, Niban2, Nid1, Nid2, Nkx2-2, Noct, Nodal,
Notch2, Npnt, Nppb, Npr3, Nptx2, Nr0b1, Nr4a1, Nr4a2, Nr4a3, Nrcam, Nrp2, Ntrk2, Nuak1, Nupr1, Nxf1, Odc1, Olfml1, Olig3, Oprl1, Orai1, Orai3, Osbpl5, Ostf1, Otud1, Otud7b,
P3h2, P4ha1, Pappa, Parm1, Patj, Patl2, Pawr, Pcdh1, Pcdh19, Pcdh7, Pcf11, Pcolce, Pcsk2, Pcyt1b, Pdcd2l, Pde5a, Pdgfa, Pdgfb, Pdk1, Pdlim1, Pdlim2, Pdlim3, Pdlim5, Pdlim7, Pdpn,
Pdzd2, Pdzrn3, Peak1, Peg10, Penk, Perp, Pex6, Pfkfb3, Pfkl, Pfkp, Pgm1, Phlda2, Phlda3, Phox2a, Phox2b, Pid1, Piezo1, Pih1d2, Pik3cb, Pim1, Pim2, Pim3, Pitx2, Pkdcc, Pkp2,
Pla1a, Pla2g1b, Pla2g7, Plagl1, Plcd1, Plce1, Plcxd1, Plekhf2, Plk2, Plod2, Plp2, Plppr1, Plxna2, Pmaip1, Pmepa1, Pnpla3, Podxl, Pou3f1, Pou5f1, Ppard, Ppcs, Ppdpf, Ppp1r13b, Prag1, Prdm1,
Prickle1, Prkaa2, Prkx, Prmt8, Prph, Prr5, Prss23, Prss8, Psma8, Ptch1, Ptch2, Ptchd1, Ptger4, Pth1r, Pth2r, Ptk2b, Ptpn14, Ptpn3, Ptpn6, Ptprm, Ptx3, Pvr, Pvt1, Pxdc1, Pycard,
Rab11fip1, Rab22a, Rab25, Radil, Rap2c, Rarg, Rasgrp2, Rasgrp3, Rasl11b, Rassf3, Rb1, Rbis, Rbks, Rbm3, Rbms1, Rbmx, Rbpms2, Rcan2, Rdh10, Reep5, Rerg, Rest, Ret, Rgs9bp, Rhpn2,
Ric1, Ripk2, Ripk4, Rln1, Rnase4, Rnf128, Rnf17, Rnpc3, Ror1, Rpl39l, Rps6ka5, Rrbp1, Runx1t1, S100a10, S100a11, S100a6, S1pr3, Sack1h, Sall3, Sall4, Schip1, Sdc4, Selenop, Sema3a, Sema3c,
Sema3e, Sema6a, Serinc5, Serpinh1, Sertad1, Sertad4, Setd7, Sfn, Sfrp1, Sgms2, Sh3bgr, Sh3bp4, Shb, Shc1, Shc3, Shh, Shisa2, Shisa9, Shroom2, Shroom3, Sirpa, Six1, Six6, Skap2, Skil,
Slc12a4, Slc16a3, Slc27a2, Slc27a3, Slc2a3, Slc35d1, Slc35d3, Slc39a4, Slc39a8, Slc40a1, Slc43a2, Slc4a11, Slc5a5, Slc75a1, Slc7a3, Slc7a7, Slc9b1, Slitrk4, Smad6, Smad7, Smagp, Snai1, Snai2, Snhg7, Sorcs1,
Sostdc1, Sowahb, Sox17, Sox6, Sparc, Speg, Spink1, Spint1, Spint2, Spp1, Spta1, Spx, Srf, Srgn, St14, Stap2, Stbd1, Steap1, Stk26, Stmn2, Ston2, Stum, Stx3, Sulf1, Susd6,
Syde1, Syk, Synj2, Synm, Synpo2l, Syt1, Syt13, Tagln, Tagln2, Tanc1, Tapbp, Tbrg1, Tcea3, Tceal9, Tcf7l1, Tcim, Tcp11x2, Tdh, Tec, Tek, Tesk2, Tesl2, Tfcp2l1, Tfe3, Tgfb1i1,
Tgfb2, Thbs1, Thy1, Timp3, Tinagl1, Tiparp, Tln1, Tm9sf1, Tmbim1, Tmcc3, Tmem150c, Tmem163, Tmem238, Tmem51, Tmem63b, Tmem88, Tmprss5, Tmsb10, Tmtc2, Tnc, Tnfaip3, Tnfaip6, Tnfrsf12a, Tnfrsf21, Tnfsf11,
Tnnc1, Tnrc18, Tomm40l, Tox, Tpcn1, Tpd52l1, Tpi1, Tpm1, Tpm2, Tril, Trim35, Trim6, Triml1, Tspan17, Tspo, Ttc32, Tuba4a, Tubb6, Twist1, Txnip, Ucp2, Unc45b, Upp1, Utf1, Uty,
Vasn, Vcl, Vgf, Vgll3, Vrtn, Vwc2, Wdr1, Wdr38, Wnt8a, Xkr6, Ydjc, Zc3h11a, Zdbf2, Zfat, Zfp36, Zfp42, Zic3, Zic5, Zmynd8, Zscan10

Gene set: Genes Down-Regulated In Expression In Expanded CAG Repeats Vs Control ESCs After 4D Of Neuronal Differentiation GSE9760
Study: GSE9760
